CPC001 PC3 6H-nsc 693868-10.0
Homo sapiens, Enrichr library LINCS L1000 Chem Pert

Set type: genes differentially expressed after treatment with a drug or compound
Resource: https://clue.io/

Up-regulated or higher (57):
- ABCC3 (ATP binding cassette subfamily C member 3)
- ALDOA (aldolase, fructose-bisphosphate A)
- ANGPT2 (angiopoietin 2)
- AOX1 (aldehyde oxidase 1)
- ARHGEF4 (Rho guanine nucleotide exchange factor 4)
- ASCL1 (achaete-scute family bHLH transcription factor 1)
- ATP2B2 (ATPase plasma membrane Ca2+ transporting 2)
- ATP6V0C (ATPase H+ transporting V0 subunit c)
- BMP7 (bone morphogenetic protein 7)
- C14orf93 (chromosome 14 open reading frame 93)
- CACNA1G (calcium voltage-gated channel subunit alpha1 G)
- CCL18 (C-C motif chemokine ligand 18)
- CCND2 (cyclin D2)
- CEP76 (centrosomal protein 76)
- CPD (carboxypeptidase D)
- CPNE6 (copine 6)
- CXCR5 (C-X-C motif chemokine receptor 5)
- DUSP7 (dual specificity phosphatase 7)
- GMFB (glia maturation factor beta)
- GPRASP3 (G protein-coupled receptor associated sorting protein family member 3)
- H2BC4 (H2B clustered histone 4)
- HSPG2 (heparan sulfate proteoglycan 2)
- IFNA2 (interferon alpha 2)
- IGHM (immunoglobulin heavy constant mu)
- KCND3 (potassium voltage-gated channel subfamily D member 3)
- KIR3DL1 (killer cell immunoglobulin like receptor, three Ig domains and long cytoplasmic tail 1)
- LHCGR (luteinizing hormone/choriogonadotropin receptor)
- LSM14A (LSM14A mRNA processing body assembly factor)
- MLEC (malectin)
- NR0B1 (nuclear receptor subfamily 0 group B member 1)
- NR0B2 (nuclear receptor subfamily 0 group B member 2)
- ODR4 (odr-4 GPCR localization factor homolog)
- OGT (O-linked N-acetylglucosamine (GlcNAc) transferase)
- OR7A5 (olfactory receptor family 7 subfamily A member 5)
- PGGT1B (protein geranylgeranyltransferase type I subunit beta)
- PGRMC1 (progesterone receptor membrane component 1)
- PLCE1 (phospholipase C epsilon 1)
- PLEKHH3 (pleckstrin homology, MyTH4 and FERM domain containing H3)
- PLSCR2 (phospholipid scramblase 2)
- PLSCR4 (phospholipid scramblase 4)
- PLXDC1 (plexin domain containing 1)
- PODXL (podocalyxin like)
- PPP1R14B (protein phosphatase 1 regulatory inhibitor subunit 14B)
- PRPF18 (pre-mRNA processing factor 18)
- PRX (periaxin)
- RFPL2 (ret finger protein like 2)
- RFX1 (regulatory factor X1)
- SERPINB13 (serpin family B member 13)
- SLC29A1 (solute carrier family 29 member 1 (Augustine blood group))
- SLC38A7 (solute carrier family 38 member 7)
- SOD2 (superoxide dismutase 2)
- SPINK2 (serine peptidase inhibitor Kazal type 2)
- SRC (SRC proto-oncogene, non-receptor tyrosine kinase)
- TCP11L1 (t-complex 11 like 1)
- UGDH (UDP-glucose 6-dehydrogenase)
- ZWILCH (zwilch kinetochore protein)
- ZWINT (ZW10 interacting kinetochore protein)

Down-regulated or lower (60):
- RARB (retinoic acid receptor beta)
- ITGB3 (integrin subunit beta 3)
- ATP7A (ATPase copper transporting alpha)
- SESN1 (sestrin 1)
- BBIP1 (BBSome interacting protein 1)
- CD7 (CD7 molecule)
- FAT1 (FAT atypical cadherin 1)
- DGAT1 (diacylglycerol O-acyltransferase 1)
- PMPCA (peptidase, mitochondrial processing subunit alpha)
- DKK3 (dickkopf Wnt signaling pathway inhibitor 3)
- ST3GAL6 (ST3 beta-galactoside alpha-2,3-sialyltransferase 6)
- ANK2 (ankyrin 2)
- AP1S2 (adaptor related protein complex 1 subunit sigma 2)
- JPT2 (Jupiter microtubule associated homolog 2)
- ERG28 (ergosterol biosynthesis 28 homolog)
- CHRNG (cholinergic receptor nicotinic gamma subunit)
- LYRM1 (LYR motif containing 1)
- CFLAR (CASP8 and FADD like apoptosis regulator)
- ATP9B (ATPase phospholipid transporting 9B)
- PDIA6 (protein disulfide isomerase family A member 6)
- ADAMTS8 (ADAM metallopeptidase with thrombospondin type 1 motif 8)
- ZSCAN12 (zinc finger and SCAN domain containing 12)
- ADK (adenosine kinase)
- AGXT (alanine--glyoxylate aminotransferase)
- PNLIPRP2 (pancreatic lipase related protein 2 (gene/pseudogene))
- EDEM3 (ER degradation enhancing alpha-mannosidase like protein 3)
- ZNF93 (zinc finger protein 93)
- ZPBP (zona pellucida binding protein)
- AAGAB (alpha and gamma adaptin binding protein)
- GCAT (glycine C-acetyltransferase)
- CLTB (clathrin light chain B)
- APEH (acylaminoacyl-peptide hydrolase)
- ENPP1 (ectonucleotide pyrophosphatase/phosphodiesterase 1)
- CUL5 (cullin 5)
- GH1 (growth hormone 1)
- ARHGAP25 (Rho GTPase activating protein 25)
- COCH (cochlin)
- CACNB1 (calcium voltage-gated channel auxiliary subunit beta 1)
- EPB41L1 (erythrocyte membrane protein band 4.1 like 1)
- TMEM230 (transmembrane protein 230)
- GNAT1 (G protein subunit alpha transducin 1)
- NR2F6 (nuclear receptor subfamily 2 group F member 6)
- AAK1 (AP2 associated kinase 1)
- POLR1HASP (POLR1H antisense, pseudogene)
- EPOR (erythropoietin receptor)
- GOLGB1 (golgin B1)
- CCDC85B (coiled-coil domain containing 85B)
- IGFBP2 (insulin like growth factor binding protein 2)
- CAPRIN1 (cell cycle associated protein 1)
- IGFBP1 (insulin like growth factor binding protein 1)
- VIPAS39 (VPS33B interacting protein, apical-basolateral polarity regulator, spe-39 homolog)
- GULP1 (GULP PTB domain containing engulfment adaptor 1)
- ZRSR2 (zinc finger CCCH-type, RNA binding motif and serine/arginine rich 2)
- GABBR1 (gamma-aminobutyric acid type B receptor subunit 1)
- BPESC1 (blepharophimosis, epicanthus inversus and ptosis candidate 1)
- CDC14A (cell division cycle 14A)
- DMWD (DM1 locus, WD repeat containing)
- CTTN (cortactin)
- ZNF839 (zinc finger protein 839)
- AREG (amphiregulin)
